# GPR146

Organism: Homo sapiens
Source: Harmonizome dataset LINCS L1000 CMAP CRISPR Knockout Consensus Signatures
Set type: gene perturbation
Association: gene-gene associations by differential expression of gene A following perturbation of gene B
Measurement: gene expression by L1000 assay

G protein-coupled receptor 146.  (NCBI Entrez Gene Database, 115330)

Increased expression (250):
SFRP1, HSPB1, TIMM22, GABRP, CYP1B1, LTF, ACSL1, AKR1C3, SCGB2A1, WASHC4, SCGB1D2, SCGB2A2, CLU, SSBP2, DEPP1, CXCL12, S100A9, PERP, NIBAN1, TPBG, CDC20, ALDH1A1, SERPINB2, STC2, DEFB1,
PLSCR3, BTG1, DSP, NAV3, IGFBP2, TUBB2A, CCL5, KRT16, IL32, EFHD1, S100A12, LRIG1, KRT23, CXCL1, RRAGD, GPX3, CSRP2, TCN1, KRT17, UCP2, MT1X, FIS1, HOXB2, ADAMTS5, TLR4,
GPR137B, RCAN1, SELENOP, STXBP2, AKR1C2, ENPP2, SLC31A2, HTATIP2, MT2A, FOLR1, GRIA2, TRPS1, GCH1, RASGRP1, VTCN1, KRT14, LCK, BLNK, ISG20, SERPING1, POU2AF1, TRIP6, KRT15, UPK1B, CTSV,
HSPA4L, QDPR, RTL8C, RABAC1, BPGM, GPNMB, OPTN, GALNT3, TRIM29, GSTA1, ADA, NUDT9, ANPEP, OSR2, RFTN1, GBA1LP, GULP1, TXNIP, H2BC12, AKR1B10, PFN2, PIP4K2A, ADAMTS1, BASP1, DNAJC6,
INPP4B, TACSTD2, MICB, VNN1, MT1G, GZMK, MT1E, PIK3IP1, SLC2A1, DST, HBD, AZGP1, IRF6, COL1A1, XIC, S100A8, PHYH, BLVRB, MT1HL1, AK4, MAFB, PAX5, COL4A5, CA2, KRT6A,
CRISP3, CD19, AKR1C1, LEPR, ABHD4, DRC9, CD8A, APOBEC3B, ZNF91, CD59, CDKN1C, TYMP, SYNGR2, KLK5, REXO2, MT1H, MAP1LC3B, FXYD3, TNFSF10, IL7R, VNN2, EML1, TXNDC9, BDH2, ATP6V1D,
DNAJB2, FKBP11, CORO1B, C1S, CTBP2, ADM, BBOF1, CXCL2, CTSC, EGR3, CCL19, VAMP7, GRAMD2B, ARG1, HSP90AA1, BIK, MME, MVP, ELF5, UGP2, AMDHD2, PCCB, SLC4A1, SERPINB7, PLCL2,
VLDLR, TMEM131L, UPF3B, IDH2, BHMT2, ITK, CD96, DUSP14, SASH1, RHCG, BBX, MGLL, AHSP, RBMS1, HSPA1A, GZMA, HIP1R, MYO6, KLRK1, UBE2J1, KRT5, TMEM140, WDR13, RGS3, CLIC2,
EPCAM, CD36, HSPA2, DAXX, SH3YL1, FNDC3B, CARMIL1, ATP5MF, IL6, KRT6B, IL15RA, ANKRD28, CHAC1, PSMB3, OASL, ALDOB, KLK10, VCAM1, NMT2, CLCA2, MEF2A, SERPINA1, SLAMF1, TMPRSS4, RRAS,
SERPINA5, MT1F, KLF9, HOOK2, TJP2, CRYAB, PPIC, CXCL6, GOLGA4, GATA3, ALAS2, CXCL13, PDZK1IP1, IGF2BP3, CLIC3, ABI1, WDFY3, BIRC3, STK26, CDSN, SERPINA6, KRT18, AMMECR1, TUFT1, HDAC5

Decreased expression (250):
FCGBP PCP4 ADO PAN2 MBOAT7 LRP4 PLN ABCC3 CD200 CEACAM5 MEF2C RGS1 PTGS2 NRN1 RPS4Y1 PLA2G2A RNASE6 GLOD4 TOMM20 ACSL5 CEACAM6 RBM34 FERMT1 SNX7 LMO3
HS2ST1 CASP10 PTP4A2 APOC1 RNF128 FN1 ANOS1 CST1 ADORA2B KLHL23 BTK HMGCS1 ZFPM2 SFTPB BCHE MARCKSL1 GPX2 PDIA3 OPN3 EGR2 H2AZ2 ALDH3A2 SLC35E2B NELL2 GUSBP3
SLC1A1 MUC2 SIRT3 TIMP3 GPM6A MXRA5 HS3ST1 DTX4 NOX1 MAT2A ITM2A CLCA1 DMBT1 NPIPB3 TSPAN8 ATP1A2 SCD KIF1A PDLIM3 TXLNA SRC SCD5 MS4A12 RAPSN MATN2
OLFM1 ARID4A PRKCA INAVA HERPUD1 NMU CDH2 CSPG5 DEGS1 RNF43 ATP10B GPR17 PLPPR1 CEMIP SATB2 ATP8B1 LSM5 CD320 IFI6 PRKDC HOPX SFTPA2 DNAJC12 IL1RAP RUBCNL
AGR2 SV2A SLC7A11 PDE4B DHFR AOPEP MMP12 ACAT2 EMP2 B4GALT6 SLC47A1 EIF1AY RNASET2 MALL VPS28 LGALS13 GGH PTPRE RAD21 CADM1 AHR IDH1 GPA33 SFPQ PTPRO
PHLDA1 CD300A TMSB15A GAP43 MYH11 DCX PTPRD HSPA5 HNRNPA3 ZNF160 DPYSL3 OAS1 SELENOF PARM1 ENC1 HOXB13 SCN3A NDNF MT1M CEACAM7 WT1 ADGRG2 P3H2 CHIT1 ANXA6
CLCA4 SPRED2 A2M ACTC1 SRSF6 NRXN2 NR4A2 HSD17B6 DES SORBS1 RAMP1 PDE4D ETV5 PKIA LSAMP CDH17 ARL6IP1 GOLGA8A NKX2-1 GPSM2 MAP1B ST18 GNG4 SPRY2 ARSL
PRR11 TSPAN7 KRT20 LPAR6 MGP WFDC1 DUOX2 NELL1 CYP51A1 CGRRF1 KIF14 ZG16 STAT5B BEX1 LGR5 TYROBP EIF5A G3BP2 CLEC5A HSPA13 SLC7A5 PLIN4 PRUNE2 SFTPD HIRA
CA3 SPRY4 SULF1 NEFH PMP2 ACOX2 MUC4 HAS2 AQP8 KIT ADGRF5 C5 SLC22A3 NVL ITM2C ABCD3 SLC4A4 LY6E GANAB NCAM1 CLEC2B AQP1 KCNN2 CITED1 CERS6
IL13RA2 CDC7 PRKCB ATP2A2 SMYD3 CTSS APLP2 PIGK ID1 ASCL1 DKFZP586I1420 PLP1 ERBB3 SSPN KLF5 ZBTB20 KDM5D HPGDS PRKAR1A GNE PNMA2 BGN TGOLN2 FANCL TMEM100

Link: https://ncbi.nlm.nih.gov/gene/115330
